Organism: Homo sapiens
Source: Enrichr library L1000 Kinase and GPCR Perturbations
Set type: genes differentially expressed after knockdown, knockout, mutation or overexpression of the named gene
Resource: https://clue.io/

Up-regulated or higher (300):
AAK1 ADAM7 ADAMTSL4 ADGB ADIPOR2 ADRB2 AGL AIF1 AKAP4 AKIRIN2-AS1 ANKEF1 ARHGAP33 ASMT ASMTL-AS1 ASTE1 ATP1B4 ATP2A1 ATP5F1C ATP5MC2 ATXN2 AXIN1 BACE2 BCAM BCL2L2 BET1
BIN2 BLZF1 BMP5 BRS3 BTBD7 C2orf68 C3orf36 CAV3 CAVIN2 CBLB CBX8 CCDC28B CCDC69 CCDC7 CCN4 CDK8 CEP290 CFAP74 CGGBP1 CLOCK CNOT6 COL3A1 COQ8A COX7A2L CPNE6
CRELD1 CTNNA1 CYSLTR1 DBP DCAF4 DCLK2 DEFB126 DGKD DHX34 DNAJA3 DNAJC4 DNPEP DPEP2 DRAM1 DUX4L8 EDDM3A ELSPBP1 ENTPD5 ESS2 EXOC2 EXOC6B F10 F2RL3 FABP3 FAM106A
FAM149B1 FAM90A1 FBXO22 FBXW12 FCGR1A FCGR1BP FDPS FGF21 FNDC8 FSD1 GARNL3 GBX1 GDF2 GH2 GHRHR GIPR GLP2R GNAT1 GNGT1 GNL3L GON4L GPR135 GPR173 GPR37L1 GPR68
GPX5 GREB1L GREM2 GRHL2 GRK1 GRTP1 GSTM4 GTPBP10 H2AC15 H2AC4 H2BC11 H3-4 H3C1 H4C7 HAND2 HAUS2 HCRTR1 HIF3A HIRIP3 HLA-DRB4 HLA-E HMG20B HMGCS1 HOXA4 HOXD3
HS3ST1 HSPA12A HSPB7 HTR7 HUWE1 IGF2-AS IL36A INSIG1 ITGA9 ITIH3 IZUMO4 JAG2 JAK3 JPH2 KCNJ9 KCNQ4 KDM4D KIAA0319L KIAA1654 KIF24 KIF25 KIF25-AS1 KLF12 KLHL21 KLK14
KPNA1 KRT19P2 KRT35 KRT36 LILRB5 LINC00597 LINC01565 LINC02249 LLPH LOC100130741 LOC100131532 LOC100287483 LOC100287590 LOC282997 LOC399491 LOC440792 LOC647070 LOC79999 LRP4 MAL MAP3K6 MAPK8IP3 MCF2 ME1 MEAK7
METTL25B MFSD11 MOSPD3 MPST MRPL41 MRPS11 MRPS14 MRPS18C MYH7 MYH7B NDUFAF5 NEU2 NEUROG3 NHERF2 NPFF NR2F2 NRIP2 NTN3 NTNG1 NTRK3 OPRM1 OR2F1 OR3A3 OR7A17 P2RX3
PAX1 PAX3 PCDH11Y PCDHB17P PCDHGA1 PCDHGA11 PCDHGB5 PCYT2 PDHA1 PDIA2 PGAM2 PIK3C2G PKD2L2 PLA2G2E PLCB3 PLP1 POLR2G PPP1R10 PRAMEF10 PRLH PRR4 PRX PSG11 PSMA7 PSMB10
PSORS1C2 PURG PVT1 RAB7A RAD51B RAP1GAP RBP3 RGS12 ROPN1B S1PR2 SCN10A SCN7A SCRN3 SEPTIN2 SGSM3 SHCBP1L SIGLEC8 SIL1 SLC16A10 SLC27A3 SLC2A4 SLC30A10 SLC45A2 SLC5A4 SLIT1
SMAD6 SMYD2 SNAP25 SNTG2 SORBS1 SOX1 SOX15 SPATA1 SPIDR SPTB ST13 SVEP1 SYNGR4 TADA3 TAF4 TBC1D2B TBL1Y TBX2 TBX4 TCHH TH THAP12 TIMM50 TLE6 TLX1
TMEM40 TNP2 TRGV5 TRPC3 USP2 USP22 USP49 VCX2 VPS9D1 WFDC8 XAB2 ZBP1 ZBTB1 ZFTRAF1 ZIM2 ZNF197 ZNF268 ZNF362 ZNF500 ZNF506 ZNF536 ZNF767P ZNF771 ZNF780B ZSCAN2

Down-regulated or lower (300):
ABHD6 ACAD10 ACADS ACVR1B ADAM12 ADAM15 ADAM20 ADAM22 ADCY1 ADGRL1 ADH6 AFF4 AGPAT3 AGRN AGXT AMH ANGPT4 ANKRD1 APOC3 ASCL3 ASIC1 ATP6V1H AUNIP BCAP29 BFSP2
BIRC5 BLVRA BMP2 BPTF BTRC C10orf88 CACNA2D3 CAPRIN1 CAV1 CCDC33 CCDC87 CCNT1 CD3D CDC25C CDK12 CDX1 CENPN CEP131 CER1 CHAF1A CHRNA6 CILK1 CLN6 CNGB3 CNPY3
COPA COX10 COX17 CP CROCCP2 CS CSTF2T CUBN CYP20A1 DDX19A DELEC1 DHRS7 DLC1 DMD DNAJC16 DNAJC17 DNAJC3 DOLK E2F4 EDA EEF1A2 EFR3B EIF5A2 ELK4 EMC1
ENOPH1 EOLA1 EPHA1 ERC2-IT1 ERCC6L EXOSC2 EYA3 FAM120C FAM20B FAM86C1P FANCC FASTK FBXO38 FEN1 FGF16 FN3K FOXE3 FOXN2 FOXN3-AS2 FSTL4 G6PC2 GABRQ GAPDH GATA4 GATC
GBF1 GCNT2 GDF11 GINS3 GLP1R GPR50 GRIN2B GRIN2C GYPB H2BC15 HAUS6 HCFC1 HCG26 HMGXB3 HRAS HYDIN ICOSLG IFNA6 IGF1R IGHG1 IGSF3 IL17RC IMPG2 INCENP ITGB3
JMJD1C KCNJ14 KCNQ3 KIR3DX1 LCOR LMNB1 LOC100129648 LOC100506571 LOC155060 LOC729164 LPAL2 LPCAT3 LRRC37BP1 LRRFIP2 LRRN2 LYL1 MAD2L1 MAP3K19 MCM3AP MCPH1 MICU1 MOGAT2 MPP2 MPRIP MST1R
MTMR1 MYCT1 NCKIPSD NECTIN1 NEURL1 NFX1 NFYC NID2 NNMT NOL6 NOS2 NPDC1 NR2C2 NSD3 NT5E NUP107 NUS1P3 OR10C1 OR12D2 OR2S2 OR5I1 OR7E24 ORC5 OTUD7B PABPN1
PACC1 PBX2 PCDHB1 PCLAF PCNX2 PDE1C PEX19 PFDN6 PHAF1 PHLPP1 PIAS3 PLK4 PLPP3 PML PNN PPARG PPM1G PPP1R11 PPP1R3C PPP3R1 PREX2 PRO2964 PROZ PRPF18 PRPF4
PTPN9 RAB27A RAB35 RARB RARS1 RBM19 RCC1 RCVRN RECK REXO4 RHD RHO RNF10 RNF8 RPL18 RPL37 RPL7A RPLP1 RPS17 RPS27 RRM2 RXRB SACK1E SBNO2 SCG2
SCLY SCN5A SEMA4F SEMA7A SF3B1 SGK2 SH2D3C SH3BP1 SHMT2 SIK3 SIRAL2 SLC17A5 SLC22A14 SLC25A30 SLC25A32 SLC35F6 SLC38A1 SLC5A7 SLC6A6 SNX29 SOCS5 SOX30 SP1 SPP1 SRF
SRRM1 ST7L STEAP3 STK38 STX17 STX18 SUN1 TAAR3P TAAR5 TAF1D TAL1 TAS2R7 TAS2R8 TCF20 TFDP3 TIMELESS TIMM8A TMED7 TMEM109 TMLHE TOB2 TOP1 TOP3A TOP3B TP73
TPBG TSPAN3 TSPO2 TSPY1 TTF1 UBAP2L UBC UIMC1 ULBP2 UNC93A VIM VIPR2 VOPP1 VPS33B VPS53 VSIG10 WDR55 ZBED5 ZC3H3 ZC4H2 ZFHX4 ZFP36L1 ZNF592 ZP2 ZSWIM1

Gene set: IGF1R knockdown 96h HCC515
